Gene set: K562_SNS-314 Mesylate_100nM_24h
Species: Homo sapiens
Database: Harmonizome dataset Sci-Plex Drug Perturbation Signatures
Description: SNS-314 Mesylate 100nM perturbation in K562 cell line at 24h timepoint (Sci-Plex)
Set type: drug perturbation
Association: gene-drug perturbation associations by differential expression of gene following drug perturbation
Measurement: gene expression by RNA-seq

Increased expression (500):
ARID1B MUSK NBAS P4HA1 FGF13 GOLGA4 RERE EPB41 RPLP1 HERC2 SLC25A21 ANK1 SLC25A37 LRBA CPED1 HERC4 ELOVL6 PRELID2 HUWE1 NR6A1 INVS CDK6 MTDH LOC112694756 ZFPM2
ZCCHC7 IARS1 ERBIN HMBOX1 PICALM UBR5 PPP2R5C TMEM131L SETD5 RABGAP1L CCND3 RSRP1 LDHA CCDC91 RLF SLAIN2 CUX1 PDIA3 ABCC4 NCOA1 PPP1R9B CEP350 SCD USP34 TBL1X
STRBP ACSM3 CDC42BPA OSBPL9 FBXO42 THOC2 FBXO28 NMU COPA SEPTIN6 ABHD18 NAA15 MBNL1 PHF14 UNK GDNF IL40 CENPF LIMS1 SIK3 NSD3 ASXL2 CAB39 TFRC DNM2
PPM1H ATP6V0A1 GSE1 PEAK1 PFKFB4 KDM4C OGA TRIM33 KLHL20 PCNX4 MEIOB VAPA SATB2 SPG11 HSPA5 RAB1A TUSC3 TFPI COP1 TTC28 MTX2 CRPPA TMEM135 EIF2B3 NFIA
LATS1 XPO1 EPS15 LMNA TMED10 RAD51B SSR2 DMD UBE3D SENP6 NOL9 CAMKMT RNF38 CDC73 CLEC16A FBXL20 TGFB1 UBA2 ACSS2 MARCHF3 SLC25A13 PHKB ADAM17 PPT1 HECTD1
RARS2 CAMTA1 E2F3 SIRAL2 PARP4 CCNI TASOR2 PITRM1 CNOT4 PRPF38B PTPRB FNBP1 ZNF124 PIK3CB CALR GALNT5 MBNL2 MICAL2 TMEM120B ATF6 PROC RACK1 THRB CANX RPRD1A
NUP214 ATG10 ARHGAP12 NSUN6 CERS6 MMAB MBTD1 SMG6 BNIP3L CNKSR3 PCDH9 COMMD1 GULP1 DYNC2I1 INTS10 ACTR3 USP22 MECR ZNF800 AMBRA1 LDAH CDYL PTPN7 SERP1 RHOBTB3
DHDDS CSDE1 RORA FRRS1 FAM120B NF1 EIF2AK1 FER FAM117A ELAPOR2 STAT5B AFG2A HDAC8 MAU2 NUDCD3 DNAJC6 GALNT15 AHCYL2 PLIN4 SLC2A13 OSBPL8 COPB1 FAM13A TFDP2 XPO7
EGLN1 MAGT1 ESYT2 DENND4C CLCN3 WDR12 COX4I1 CEP170 UBE2B NEK1 TMC6 PPIB RPLP0 SYNCRIP ADAR ZRANB3 ZNF207 ITPR1 NCOA6 VPS41 TMEM165 MMADHC CSPP1 RDX CHPT1
KIAA0319L TRIT1 TMEM41A TRRAP KIAA1958 HDGF NCEH1 GON4L RPL37 DOCK9 SEPTIN11 GPBP1 PNISR CAPZA1 XPR1 HEPH SRBD1 DNAH14 KDM4B SLC6A8 UBE2K SLC33A1 TMOD1 KHDRBS1 TCP1
ACTR2 GTF2B RAPGEF2 PSMB1 SACK1A DMXL1 PPP2R5A COX8A PUS7 BCL6 SORT1 UBE2D3 LAPTM4B OCIAD1 ELF2 LMAN2L ANAPC10 ABHD5 SLC3A2 GOLPH3L MRPS25 DDI2 N4BP2L2 H1-10 LIN28B
LARP4B KMT2E AP1S2 HEATR5B UIMC1 PDZD8 CDKAL1 PIAS1 TOP2B RNFT2 XXYLT1 ZNF791 ATM MAPKAPK2 HDAC7 REXO5 LGALS8 ZNF782 SCMH1 ETFA SMG1 RPTOR MCCC1 STX12 MYLIP
URB1 ADGRB3 CELF1 MIPEP PTGES3 EXOC6 CLINT1 EPC2 CIZ1 EPC1 BMAL2 UBR1 MTA3 PTK2 FADS2 ZZZ3 NOSTRIN ZRANB2 AVL9 PTPRH AGAP3 GORASP2 TBC1D22B SNX8 RPL32
KLHL8 XIAP MAPK14 CDH12 USP37 TUBB6 PIP5K1A EIF3B SFPQ MYH10 CAPZB WDR20 WDR43 HOOK2 SLC35D4 ARPP19 VIRMA FAM193B SEPTIN7 PRRC2A GPBP1L1 TMBIM6 CTSC SMU1 SLC43A3
MED13L IGSF1 RB1CC1 PSMD14 DRAM2 UNC13D RPL7L1 ATOSA ANKRD13C SQSTM1 COX7A2 PPP6R1 TMEM263 PCSK6 NRAS INTS6L NFE2L2 IMMT USP12 CFLAR UVRAG NUMA1 UBAC1 NPEPPS CD58
LCORL CD81 REEP5 EEF2 PPIP5K2 SLC2A1 STEAP1B HERC1 NCAM2 MDH2 ALG8 BCLAF1 SCAF11 WDR45 UBE3C ICE2 UBTF AKAP8L IGF2R MAP2K1 NAT10 FXR1 PPP2R3C RPL35 RREB1
NT5DC2 DCUN1D5 RPL39 ABHD2 OXR1 ZNF12 TPX2 RANBP9 HS2ST1 CMTM4 ELP3 ZEB2 GALNT10 MAP3K20 BST2 ADGRE5 TOGARAM1 GNPDA1 PCCB SEC11A PTCD3 DDX46 PPP2CB DROSHA TYW1B
MAPK8IP3 IP6K1 RPS3 TSEN2 SEMA4B DHCR24 UBE2G2 ZBTB20 NFATC2 ANAPC16 TAB2 XRN1 RCSD1 EXPH5 TMEM116 HIVEP1 MTHFR CREB5 SLC9A8 TCF20 TGFBR3 ZNRF1 PRPSAP1 VPS54 ZMYM4
FBXO34 USP42 MRPL1 CNTN5 CUL5 ILKAP PITHD1 SMAD3 KIF2A AP3M1 RPL5 DHTKD1 ZMYND8 H2AC6 ZBTB35 GNG5 TM2D1 CCDC32 PLOD1 RRP36 SRSF11 ST3GAL2 STRIP2 TBC1D32 PIK3C3
SUMF1 SLC12A2 NEK7 PPP6C CHST11 RBM39 TAF15 LARP1B DDX6 CUL4B ACCS ACSL4 MDN1 ASH2L ZNF407 IARS2 TPD52L1 DLAT UBR2 TSLIG1 SARAF OXNAD1 FNIP1 ATAD2 FANCL

Decreased expression (500):
ADGRV1, ABL1, STXBP5, IMMP2L, HP1BP3, ARHGAP21, IQGAP1, RPS5, ENO1, ST6GAL1, SLC6A6, RELN, MAML2, KRT8, TUBB, ACTN4, GPC5, FBXL13, RNF216, KPNB1, PLEKHA5, SPTBN1, GNAQ, GAPDH, ATF7IP2,
NFAT5, UBE4B, USP32, VCL, PRKCA, SETD2, ANTXR2, SGMS1, AGO3, MYO1D, RFX2, DNMT1, NBEAL1, IGF2BP3, PBRM1, GPHN, DCAF10, ZDHHC14, LRP12, CSNK2A2, POLR1A, RASSF3, CHD4, ASPH, CFAP161,
CDK13, POTEF, SMARCC2, SLC19A1, LTBP1, IGF2BP2, EIF4G3, CBFA2T3, HNRNPU, CENPE, NAV1, SUZ12, MCU, WWOX, IQGAP2, CTBP2, CALU, PHACTR4, GFOD1, NSD2, ANKRD11, HPCAL1, TIMP1, DNAJC9, DDX17,
ASXL1, KDM2A, PMEPA1, GLUL, ELOF1, MYO19, PUM3, BRD4, SRRM2, PLCL1, MKLN1, RPL19, PHC3, KIF1B, CLTC, PRRC2C, TNPO1, GPCPD1, ZFR, MICU1, YES1, TUT4, RPL37A, SETX, FOXP1,
ADAM10, XRCC2, CREBBP, CA8, SLC20A1, TOX4, SPAG9, BIRC6, SIPA1L3, ETV6, RHOT1, MED12, HSPA9, ACAP2, BRCA1, PARD3B, ITGB1, TGOLN2, DNAJC5, SAFB, SMYD3, RPS2, MTCL2, SORCS1, GATAD2A,
LIMA1, RAP1B, PPM1E, FAM13B, LRPPRC, GATAD2B, FHIT, RPN2, DNAJC7, ASAP1, NUP107, PLIN3, CENPC, KAT6B, CSE1L, LTN1, STAG2, CDCA2, ASF1B, ATF5, ANKRD27, FLNC, HSP90AB1, DGCR8, TIAM2,
LRIF1, LIN54, SH2B3, PPM1G, MYO16, SSH2, OSBPL3, EIF5B, HSPD1, GART, DLG1, HIC2, RFX7, BDP1, ANP32B, ACSL3, PPA1, PTP4A2, SIN3A, JAK1, GRB2, RNF130, BRAF, RUFY2, HMGA1,
BICD1, CTDSPL2, GTF3C2, AMOTL1, PPP5C, TYK2, NT5C2, NOC2L, ROCK2, HBG2, SYNJ2, BSG, UBR3, EPN2, JUP, POT1, MAPK8, MBD5, SRMS, OPA3, TRPC4AP, DHX9, JARID2, ARHGAP18, ARID4B,
H3-3B, RAPGEF1, SNRNP70, SMAP1, ZNF621, NDUFS5, SARS2, TNKS2, SIL1, TPI1, NME7, MTFR1, PCBP2, ASPM, CNOT10, MMS22L, CELF2, PACS1, TBL1XR1, PRKCSH, SIK2, HIP1, NDE1, FNDC3B, TACC3,
SNAP29, CEP152, ARL15, TRAPPC9, VPS13B, MARCHF6, DMAC2L, FLNA, HBZ, SKA2, FBXO46, SMC4, AP2A1, SNRNP40, NALF1, APLP2, KMT2C, CD2AP, UPF3B, NRF1, CASS4, RNASE3, MINDY2, NAA11, ATP2A3,
GBE1, TPM4, GSK3B, KLHDC10, GCLC, CARD8, CLIP1, SRRM1, USP48, PIKFYVE, USP24, TRIM37, CEP192, PI4KA, PTPRA, GOLIM4, HNRNPR, ARL8B, RIPOR3, C21orf58, PEX26, GSTP1, ZBTB11, HEATR1, NUP153,
ZSCAN5A, ZNF280D, PELI1, MCM10, FAM168A, NLK, RPL3, CD44, ETF1, REV3L, EIF1, FANCC, MKI67, DOCK11, USP7, RRM1, LSG1, CCAR1, AGAP1, EZH2, FAM222B, SLC7A11, SLF2, SNTB2, PXDN,
CLASRP, DAND5, MPHOSPH9, CEP85L, LLGL2, LPIN2, CFAP44, KPNA1, ZC3H12C, RUNX1, UBL4A, UTP20, COTL1, SMAD5, NCKAP1, KAZN, EVL, SHTN1, TUBA1B, GANAB, CDCA8, PTMA, CNTNAP2, CUL2, CAPNS1,
TMEM87A, RPS11, TAC4, RPS15, NUP93, PAFAH1B2, ACACA, EPRS1, NDUFS4, RPL18, GABRE, YWHAQ, VOPP1, GATA2, BFAR, DRC8, HYOU1, DYNC1H1, DAAM1, RAI14, PTPN2, CLOCK, RPL36, MED15, DNA2,
ATP2B1, SNRPD3, WDHD1, SMURF1, RPL9, TANGO2, ANGPT1, NUMB, GPATCH4, DCAF5, ANXA2, NEDD4L, PDE4D, HSPB1, AP3S1, SLC30A5, ATAD2B, PRKAR2B, SCG3, NDUFA10, LUC7L, ANKS1A, AATF, HLCS, GLG1,
DDX10, TMEM50A, RBL1, CCNY, CTNND1, HMGCR, BLTP3A, REV1, LDLRAD3, EFTUD2, USP14, EIF4G2, LRP8, SLCO2B1, CCDC47, YTHDC2, MIA3, SMIM44, TMEM156, CD59, USP4, STON2, WWC2, TBC1D2B, TNPO2,
GLRX3, SSR3, FOXK2, RHEB, MRPS16, PCM1, H4C3, GINM1, ENOSF1, YARS1, SSR1, SEC31A, PKNOX1, DPP8, PDIA4, PFDN1, HBS1L, KPNA3, UBIAD1, LMBR1, EIF5AL1, WDR26, GOLPH3, SMPD4, HDGFL2,
EIF4E, TRPM7, NCOA7, GIT2, ZC3H7B, SERPINA2, SLC24A4, PIP5K1C, GIPC1, RANBP3, ATXN2L, VASP, KLHDC4, CDC45, NEBL, MTM1, CORO1C, KTN1, ZNF804B, VKORC1, CFH, BHLHE40, CKAP2L, PFN1, DGCR2,
TCERG1, SYCP2L, CCDC7, POLR1B, SETDB2, EPN1, PTK2B, CMPK1, SNW1, BTNL9, WWP2, RBBP5, BRD9, LCLAT1, CBL, OTUD7B, KIAA0232, MAP4, MRE11, SAP130, KDELR1, BRIP1, YWHAB, LASP1, SMAP2,
SCAF8, CBX5, ARHGAP4, NFE2, AREL1, AP2B1, ARHGAP26, ATP1B3, ILRUN, MAZ, SRGAP2, TLN1, CBX1, PFKL, MTMR3, TEX2, NUP160, RPL28, RFX3, ABL2, CENPL, MRPL30, PHGDH, EGLN3, HIVEP3
